# Megestrol_NCI-H23

Organism: Homo sapiens
Source: Harmonizome dataset Tahoe Therapeutics Tahoe 100M Perturbation Atlas
Set type: drug perturbation
Association: gene-drug perturbation associations by differential expression of gene following drug perturbation
Measurement: gene expression by RNA-seq

Megestrol perturbation in NCI-H23 cell line (Tahoe Therapeutics)

Increased expression (100):
AKAP12, ITPR2, THSD4, PDE10A, RAD51B, PDE4D, IMMP2L, VCL, TANC2, ACTG1, WWOX, YBX3, RIMS2, EXOC4, HSP90AB1, GRAMD1B, OSMR, ITGB1, DOCK5, POTEF, PHLDB2, MTHFD1L, AFF3, MCL1, SMURF2,
SYNE2, HMGA2, HNRNPU, ATP11A, CSGALNACT1, BZW1, TPM4, EXT1, HNRNPA2B1, RAB7A, CALD1, ERC1, CDK17, PRELID2, PARP14, ATXN1, ITGA2, BASP1, CALM2, DDX5, KCNQ5, PITPNC1, IFI6, RRM2, ITSN1,
PRH1, RERE, PRKDC, KPNA4, TFPI, RYR3, VMP1, SEMA3C, GBE1, NR4A3, BNC2, NF1, TAS2R14, ERRFI1, EML4, FMNL2, WWTR1, NHS, FNDC3B, HNRNPC, NCOA7, PDLIM5, CACNA2D1, FAF1, HLA-B,
NTSR1, NABP1, TPM3, SGK1, COL5A2, ZSWIM6, BNIP3L, CSNK1A1, SSH2, PMEPA1, CAPZB, LGALS12, GLIS3, DCBLD2, CCT3, ACTR3, LATS2, ZNF644, ASPH, MYH9, MCTP1, RASSF8, TCIM, SDK1, CEP128

Decreased expression (100):
GAPDH, HSPA5, PABPC1, HSP90B1, EEF2, SLC2A3, POLR2A, ERO1A, VIM, RPLP1, TXNRD1, RPL12, GFPT1, TMSB10, RPL35A, RSF1, RPL5, WSB1, CANX, RPL23, RPS27, PRKRIP1, RPS19, WASF2, KTN1,
KDM2A, RTN4, PREPL, GARS1, CCT4, RPL34, RUSC2, PCBP2, RPL17-C18orf32, H1-0, XPO1, MORF4L2, LMAN1, NAP1L1, FTL, SEPTIN7, MAP3K2, RPL19, HMGA1, TFDP2, RNMT, KMT2E, RB1CC1, ENO1, LDHB,
UBE2D3, WDR45B, EIF1, ADAM17, RPL31, UBC, PDIA4, SRP54, AFTPH, RNF38, GOLGA4, RPL35, NACA, ATP5F1B, RPS8, KPNB1, TFPI2, RPL8, ESYT2, KDM3A, TULP3, BBX, ZNF292, MAPK1IP1L, LUC7L3,
ATXN2, PTMA, RPL32, BAZ2A, ASH1L, DENND4A, YBX1, PER1, KDM7A, RPS14, S100A6, PPME1, P4HB, SRSF11, RAB6A, RACK1, ERLEC1, PHIP, PPP3R1, EIF2AK3, SEC23A, PNISR, GLG1, DCAF7, TNFRSF10D
